# LJP009 A549 24H-CC-401-10

Organism: Homo sapiens
Source: Enrichr library LINCS L1000 Chem Pert
Set type: genes differentially expressed after treatment with a drug or compound
Resource: https://clue.io/

Up-regulated or higher (22):
ANPEP, BID, CXCL2, FOSL1, FSTL1, GADD45A, GAS2L1, H1-2, H2AC8, H2BC12L, H2BC5, H2BC8, H3C10, HBB, IGFBP7, MAGEA3, MAGEA6, PLK1, SPARC, SPRR1A, TPSAB1, TPSB2

Down-regulated or lower (44):
- CRIP1 (cysteine rich protein 1)
- GSTA4 (glutathione S-transferase alpha 4)
- WFDC2 (WAP four-disulfide core domain 2)
- FGG (fibrinogen gamma chain)
- PEG10 (paternally expressed 10)
- FGB (fibrinogen beta chain)
- TSKU (tsukushi, small leucine rich proteoglycan)
- ASPH (aspartate beta-hydroxylase)
- CDK1 (cyclin dependent kinase 1)
- CYP4F3 (cytochrome P450 family 4 subfamily F member 3)
- GPX2 (glutathione peroxidase 2)
- LXN (latexin)
- ZWINT (ZW10 interacting kinetochore protein)
- PGD (phosphogluconate dehydrogenase)
- BGN (biglycan)
- LDOC1 (LDOC1 regulator of NFKB signaling)
- DNAJC12 (DnaJ heat shock protein family (Hsp40) member C12)
- SLC16A4 (solute carrier family 16 member 4)
- CCL4 (C-C motif chemokine ligand 4)
- ABCB6 (ATP binding cassette subfamily B member 6 (LAN blood group))
- UBE2C (ubiquitin conjugating enzyme E2 C)
- NID2 (nidogen 2)
- APOH (apolipoprotein H)
- SERPINB9 (serpin family B member 9)
- MAP2K6 (mitogen-activated protein kinase kinase 6)
- UBE2A (ubiquitin conjugating enzyme E2 A)
- ALDH3A1 (aldehyde dehydrogenase 3 family member A1)
- CYP1B1 (cytochrome P450 family 1 subfamily B member 1)
- MYO1B (myosin IB)
- FGA (fibrinogen alpha chain)
- ANK3 (ankyrin 3)
- TOMM70 (translocase of outer mitochondrial membrane 70)
- RBP4 (retinol binding protein 4)
- TOP2A (DNA topoisomerase II alpha)
- PON3 (paraoxonase 3)
- ALOX5 (arachidonate 5-lipoxygenase)
- CES1 (carboxylesterase 1)
- NET1 (neuroepithelial cell transforming 1)
- IGFBP3 (insulin like growth factor binding protein 3)
- VAV3 (vav guanine nucleotide exchange factor 3)
- IGFBP4 (insulin like growth factor binding protein 4)
- HPGD (15-hydroxyprostaglandin dehydrogenase)
- SLC2A3 (solute carrier family 2 member 3)
- OPN3 (opsin 3)
